# LJP008 HEPG2 24H-belinostat-0.12

Organism: Homo sapiens
Source: Enrichr library LINCS L1000 Chem Pert
Set type: genes differentially expressed after treatment with a drug or compound
Resource: https://clue.io/

Up-regulated or higher (67):
- ADD3 (adducin 3)
- AKAP12 (A-kinase anchoring protein 12)
- AKR1C1 (aldo-keto reductase family 1 member C1)
- AKR1C2 (aldo-keto reductase family 1 member C2)
- AKR1C3 (aldo-keto reductase family 1 member C3)
- APOD (apolipoprotein D)
- BEX1 (brain expressed X-linked 1)
- BNIP3L (BCL2 interacting protein 3 like)
- CCND2 (cyclin D2)
- CD9 (CD9 molecule)
- CDH11 (cadherin 11)
- CFI (complement factor I)
- CHST15 (carbohydrate sulfotransferase 15)
- COL9A3 (collagen type IX alpha 3 chain)
- COLEC12 (collectin subfamily member 12)
- CRELD2 (CRELD disulfide isomerase 2)
- DAB2 (DAB adaptor protein 2)
- DUSP6 (dual specificity phosphatase 6)
- ERBB4 (erb-b2 receptor tyrosine kinase 4)
- FABP4 (fatty acid binding protein 4)
- FKBP10 (FKBP prolyl isomerase 10)
- FOXO4 (forkhead box O4)
- H2AC6 (H2A clustered histone 6)
- HMG20B (high mobility group 20B)
- ICAM1 (intercellular adhesion molecule 1)
- IGF1R (insulin like growth factor 1 receptor)
- IRS1 (insulin receptor substrate 1)
- ISOC1 (isochorismatase domain containing 1)
- KRT18 (keratin 18)
- LEF1 (lymphoid enhancer binding factor 1)
- LRP10 (LDL receptor related protein 10)
- MAP1LC3B (microtubule associated protein 1 light chain 3 beta)
- MMP14 (matrix metallopeptidase 14)
- MPPED2 (metallophosphoesterase domain containing 2)
- MT2A (metallothionein 2A)
- MVP (major vault protein)
- NACC2 (NACC family member 2)
- NR2F1 (nuclear receptor subfamily 2 group F member 1)
- PAPSS2 (3'-phosphoadenosine 5'-phosphosulfate synthase 2)
- PEG3 (paternally expressed 3)
- PHLDA1 (pleckstrin homology like domain family A member 1)
- PITPNC1 (phosphatidylinositol transfer protein cytoplasmic 1)
- PLA2G15 (phospholipase A2 group XV)
- PPIB (peptidylprolyl isomerase B)
- S100P (S100 calcium binding protein P)
- SCD5 (stearoyl-CoA desaturase 5)
- SEPHS2 (selenophosphate synthetase 2)
- SEPTIN6 (septin 6)
- SERPINA3 (serpin family A member 3)
- SERPINE2 (serpin family E member 2)
- SLC16A3 (solute carrier family 16 member 3)
- SLC2A3 (solute carrier family 2 member 3)
- SOX9 (SRY-box transcription factor 9)
- SPON1 (spondin 1)
- SQSTM1 (sequestosome 1)
- SRGN (serglycin)
- TCF7 (transcription factor 7)
- TFPI (tissue factor pathway inhibitor)
- TKTL1 (transketolase like 1)
- TLR4 (toll like receptor 4)
- TM4SF1 (transmembrane 4 L six family member 1)
- TNFRSF11B (TNF receptor superfamily member 11b)
- TRIB2 (tribbles pseudokinase 2)
- WNT5A (Wnt family member 5A)
- WT1 (WT1 transcription factor)
- XIST (X inactive specific transcript)
- ZCCHC24 (zinc finger CCHC-type containing 24)

Down-regulated or lower (49):
- ACAT1 (acetyl-CoA acetyltransferase 1)
- ADI1 (acireductone dioxygenase 1)
- AHNAK2 (AHNAK nucleoprotein 2)
- AKT1 (AKT serine/threonine kinase 1)
- AQP3 (aquaporin 3 (Gill blood group))
- ATMIN (ATM interactor)
- BCLAF1 (BCL2 associated transcription factor 1)
- CA12 (carbonic anhydrase 12)
- CANT1 (calcium activated nucleotidase 1)
- CCNA2 (cyclin A2)
- CCNB2 (cyclin B2)
- CDK1 (cyclin dependent kinase 1)
- COCH (cochlin)
- CRIP1 (cysteine rich protein 1)
- DCLK1 (doublecortin like kinase 1)
- DDX3Y (DEAD-box helicase 3 Y-linked)
- EFEMP1 (EGF-like fibulin extracellular matrix protein 1)
- EIF1AY (eukaryotic translation initiation factor 1A Y-linked)
- FOXM1 (forkhead box M1)
- GPNMB (glycoprotein nmb)
- GTPBP8 (GTP binding protein 8)
- HMGCS1 (3-hydroxy-3-methylglutaryl-CoA synthase 1)
- HTATIP2 (HIV-1 Tat interactive protein 2)
- KDM5D (lysine demethylase 5D)
- KRT13 (keratin 13)
- MAD2L1 (mitotic arrest deficient 2 like 1)
- MAOA (monoamine oxidase A)
- MAP1B (microtubule associated protein 1B)
- NETO2 (neuropilin and tolloid like 2)
- NFKBIA (NFKB inhibitor alpha)
- NOL3 (nucleolar protein 3)
- NR1H2 (nuclear receptor subfamily 1 group H member 2)
- NSD2 (nuclear receptor binding SET domain protein 2)
- OLFML2A (olfactomedin like 2A)
- PGM1 (phosphoglucomutase 1)
- PLK2 (polo like kinase 2)
- PPIC (peptidylprolyl isomerase C)
- PRC1 (protein regulator of cytokinesis 1)
- PRUNE2 (prune homolog 2 with BCH domain)
- PXMP2 (peroxisomal membrane protein 2)
- SELENBP1 (selenium binding protein 1)
- SELENOW (selenoprotein W)
- SIK1 (salt inducible kinase 1)
- SLC39A8 (solute carrier family 39 member 8)
- SUMO3 (small ubiquitin like modifier 3)
- SUV39H1 (SUV39H1 histone lysine methyltransferase)
- TP53 (tumor protein p53)
- TPX2 (TPX2 microtubule nucleation factor)
- UBE2C (ubiquitin conjugating enzyme E2 C)
